# Fluvoxamine (maleate)_SNU-1

Organism: Homo sapiens
Source: Harmonizome dataset Tahoe Therapeutics Tahoe 100M Perturbation Atlas
Set type: drug perturbation
Association: gene-drug perturbation associations by differential expression of gene following drug perturbation
Measurement: gene expression by RNA-seq

Fluvoxamine (maleate) perturbation in SNU-1 cell line (Tahoe Therapeutics)

Increased expression (100):
PDE4B, BMP10, HDAC9, PDGFC, ZEB1, VCL, ANXA1, ZNF608, AHNAK, PPP1R15A, MYO5C, CRIM1, GALNT5, SSBP2, SOX6, B3GALT1, FER1L6, MACROD2, FOXP1, EEF1A1, PDE4D, AHCYL2, RRM2, HSPA8, BCOR,
LOC102724023, MKI67, GLI3, SPATS2L, HSPH1, WAC, MYOF, TMSB4X, TSC22D1, GSE1, EPC2, CORO1C, NPAS2, RFC3, RCOR1, DIAPH3, HSP90AB1, RAB27B, LMCD1, TOP2A, CTBP2, TACC2, SYNE2, AEBP2, DYRK1A,
MICAL2, NPM1, ZSWIM6, EEF2, H1-4, ANLN, ITGA10, TCF7L2, ANKS1B, PDE7B, FTH1, ARID5B, CUL3, TXK, ECT2, SH3TC2, TMPO, DNMT1, SOX9, BMP2K, SGMS2, H4C15, SUMF1, IRX2, PPM1B,
ZMIZ1, RAB18, SSBP3, FLNA, SLC9A1, KIF11, CRY1, ATP6V1A, IGF2, TRIOBP, NCAPG, HEG1, RRAS2, PDCD6IP, SMC4, STIP1, CTNNA1, DDX3X, SPTAN1, IRS1, KNTC1, RPS2, AATF, PRG2, RRBP1

Decreased expression (100):
GAPDH, PABPC1, MINDY2, TXNRD1, S100A6, ADAM10, ACTG1, FLNB, GOLGA4, RTN4, HSP90B1, EIF1, IMMP2L, PTMA, ZCCHC7, RPS23, SCD, RPS19, SMYD3, PNISR, RPS13, RPL11, ERO1A, HSPA9, ZBTB20,
RPS6, AKAP9, SBF2, GBE1, CACNB4, GPHN, GARS1, RPL13A, TMSB10, NBEA, RPS29, ANK2, RBMS3, RPLP0, PKM, BIRC6, PFN1, MTHFD1L, RPL19, JMJD1C, RPS8, LDHA, TMEM41B, TPT1, COG5,
RPLP2, USP34, BRWD1, NFIA, PTPRG, METTL15, RBM25, B2M, MAP3K2, NF1, KHDRBS1, SERPINB1, SQSTM1, RPL32, ARL4C, RPL27A, AHI1, ITGB1, RPL5, RHBDD1, SRPK2, ZFAND3, LPP, PRRC2C, ENOX1,
DIAPH2, PARD3, NBAS, CCNI, PAN3, PRKRIP1, RPS25, PTEN, RPL37A, RPLP1, HSPD1, S100A9, TTC3, DSCAM, RPL28, EIF2AK2, P4HA1, PHIP, DOCK3, ARID2, SMNDC1, POTEF, ADAM9, RPL12, HSPA5
